CPC006 MCF7 24H-7b-cis-10.0
Homo sapiens, Enrichr library LINCS L1000 Chem Pert

Set type: genes differentially expressed after treatment with a drug or compound
Resource: https://clue.io/

Up-regulated or higher (41):
ANXA11, IGHM, TAF1A, ATP5MJ, ATF7IP, USP14, EPS8L1, RAD50, CACNG5, LMO4, PKP3, ALDOB, CLN3, CFAP68, DUSP22, APOE, PTK2B, MCUR1, CCR9, EP300, CAV2, RAC2, EDEM3, HSPA13, MISP,
UBQLN2, DRAM1, PROS1, DR1, ABCA1, SYNGR3, ERGIC3, ESR1, ATRAID, COL19A1, DNAH3, PNP, APEH, ASPN, PWP1, HSPH1

Down-regulated or lower (142):
- ABHD2 (abhydrolase domain containing 2, acylglycerol lipase)
- ACOT13 (acyl-CoA thioesterase 13)
- ACTB (actin beta)
- ADAM5 (ADAM metallopeptidase domain 5 (pseudogene))
- ALAD (aminolevulinate dehydratase)
- ALOX12 (arachidonate 12-lipoxygenase, 12S type)
- ALOX12B (arachidonate 12-lipoxygenase, 12R type)
- AMBRA1 (autophagy and beclin 1 regulator 1)
- AMD1 (adenosylmethionine decarboxylase 1)
- AMH (anti-Mullerian hormone)
- ANKHD1 (ankyrin repeat and KH domain containing 1)
- ANKLE2 (ankyrin repeat and LEM domain containing 2)
- ANKRD12 (ankyrin repeat domain 12)
- ANKRD13C-DT (ANKRD13C divergent transcript)
- ANKRD27 (ankyrin repeat domain 27)
- ANXA3 (annexin A3)
- APAF1 (apoptotic peptidase activating factor 1)
- APPBP2 (amyloid beta precursor protein binding protein 2)
- ARAP3 (ArfGAP with RhoGAP domain, ankyrin repeat and PH domain 3)
- ARHGAP26 (Rho GTPase activating protein 26)
- ARHGEF10 (Rho guanine nucleotide exchange factor 10)
- ARHGEF40 (Rho guanine nucleotide exchange factor 40)
- ARIH2 (ariadne RBR E3 ubiquitin protein ligase 2)
- ARL1 (ARF like GTPase 1)
- ARL6IP4 (ARF like GTPase 6 interacting protein 4)
- ARMC8 (armadillo repeat containing 8)
- ARSB (arylsulfatase B)
- ASB1 (ankyrin repeat and SOCS box containing 1)
- ASNS (asparagine synthetase (glutamine-hydrolyzing))
- ASTN1 (astrotactin 1)
- ATN1 (atrophin 1)
- ATP6AP2 (ATPase H+ transporting accessory protein 2)
- ATP6V1A (ATPase H+ transporting V1 subunit A)
- BABAM2 (BRISC and BRCA1 A complex member 2)
- BACH1 (BTB domain and CNC homolog 1)
- BCKDHB (branched chain keto acid dehydrogenase E1 subunit beta)
- BCL6 (BCL6 transcription repressor)
- BTN3A1 (butyrophilin subfamily 3 member A1)
- C2CD2 (C2 calcium dependent domain containing 2)
- C7 (complement C7)
- CACNG1 (calcium voltage-gated channel auxiliary subunit gamma 1)
- CACNG2 (calcium voltage-gated channel auxiliary subunit gamma 2)
- CD47 (CD47 molecule)
- CD84 (CD84 molecule)
- CD86 (CD86 molecule)
- CDC16 (cell division cycle 16)
- CDC42EP3 (CDC42 effector protein 3)
- CDH18 (cadherin 18)
- CDKL5 (cyclin dependent kinase like 5)
- CENPA (centromere protein A)
- CES3 (carboxylesterase 3)
- CHRNA4 (cholinergic receptor nicotinic alpha 4 subunit)
- CLDN9 (claudin 9)
- CLEC5A (C-type lectin domain containing 5A)
- COA1 (cytochrome c oxidase assembly factor 1)
- COL4A6 (collagen type IV alpha 6 chain)
- COL5A1 (collagen type V alpha 1 chain)
- COX5B (cytochrome c oxidase subunit 5B)
- CYP2D6 (cytochrome P450 family 2 subfamily D member 6 (gene/pseudogene))
- DAXX (death domain associated protein)
- DBN1 (drebrin 1)
- DCAKD (dephospho-CoA kinase domain containing)
- DDX18 (DEAD-box helicase 18)
- DEGS1 (delta 4-desaturase, sphingolipid 1)
- DLX4 (distal-less homeobox 4)
- DUSP3 (dual specificity phosphatase 3)
- EED (embryonic ectoderm development)
- EGFR (epidermal growth factor receptor)
- EIF4G1 (eukaryotic translation initiation factor 4 gamma 1)
- ELF5 (E74 like ETS transcription factor 5)
- ELMO1 (engulfment and cell motility 1)
- FERMT2 (FERM domain containing kindlin 2)
- FGF18 (fibroblast growth factor 18)
- FGFR2 (fibroblast growth factor receptor 2)
- FOLH1 (folate hydrolase 1)
- FRAT1 (FRAT regulator of Wnt signaling pathway 1)
- FRAT2 (FRAT regulator of Wnt signaling pathway 2)
- FUBP1 (far upstream element binding protein 1)
- FUT2 (fucosyltransferase 2 (H blood group))
- FXYD3 (FXYD domain containing ion transport regulator 3)
- FYN (FYN proto-oncogene, Src family tyrosine kinase)
- GABRA5 (gamma-aminobutyric acid type A receptor subunit alpha5)
- GABRG2 (gamma-aminobutyric acid type A receptor subunit gamma2)
- GAS7 (growth arrest specific 7)
- GDF2 (growth differentiation factor 2)
- GFI1B (growth factor independent 1B transcriptional repressor)
- GK (glycerol kinase)
- GM2A (ganglioside GM2 activator)
- GMIP (GEM interacting protein)
- GMPR2 (guanosine monophosphate reductase 2)
- GNAS (GNAS complex locus)
- GNB3 (G protein subunit beta 3)
- GNPDA1 (glucosamine-6-phosphate deaminase 1)
- GORASP2 (golgi reassembly stacking protein 2)
- GPATCH3 (G-patch domain containing 3)
- GPLD1 (glycosylphosphatidylinositol specific phospholipase D1)
- GPM6A (glycoprotein M6A)
- GPX7 (glutathione peroxidase 7)
- GRK3 (G protein-coupled receptor kinase 3)
- GUCA2B (guanylate cyclase activator 2B)
- GUCY1A2 (guanylate cyclase 1 soluble subunit alpha 2)
- H2AC4 (H2A clustered histone 4)
- H2AC6 (H2A clustered histone 6)
- H2AC8 (H2A clustered histone 8)
- H2AZ2 (H2A.Z variant histone 2)
- H2BC5 (H2B clustered histone 5)
- HNRNPC (heterogeneous nuclear ribonucleoprotein C)
- HROB (homologous recombination factor with OB-fold)
- IKBKE (inhibitor of nuclear factor kappa B kinase subunit epsilon)
- IL1B (interleukin 1 beta)
- IL1R1 (interleukin 1 receptor type 1)
- IRF5 (interferon regulatory factor 5)
- JADE2 (jade family PHD finger 2)
- KHDC4 (KH domain containing 4, pre-mRNA splicing factor)
- KIF14 (kinesin family member 14)
- KIFBP (kinesin family binding protein)
- LRRC41 (leucine rich repeat containing 41)
- LSR (lipolysis stimulated lipoprotein receptor)
- MBTPS1 (membrane bound transcription factor peptidase, site 1)
- MSH6 (mutS homolog 6)
- MYL9 (myosin light chain 9)
- NENF (neudesin neurotrophic factor)
- NGRN (neugrin, neurite outgrowth associated)
- NOTCH1 (notch receptor 1)
- OXCT1 (3-oxoacid CoA-transferase 1)
- PEX11A (peroxisomal biogenesis factor 11 alpha)
- PPP1R13B (protein phosphatase 1 regulatory subunit 13B)
- PRUNE1 (prune exopolyphosphatase 1)
- PSME2 (proteasome activator subunit 2)
- PTPRC (protein tyrosine phosphatase receptor type C)
- RPN1 (ribophorin I)
- SACK1E (scaffolding CK1 anchoring protein E)
- SATB1 (SATB homeobox 1)
- SNCA (synuclein alpha)
- STAT5B (signal transducer and activator of transcription 5B)
- TGFBR2 (transforming growth factor beta receptor 2)
- TIMM17B (translocase of inner mitochondrial membrane 17B)
- TRAM2 (translocation associated membrane protein 2)
- USP7 (ubiquitin specific peptidase 7)
- WASF3 (WASP family member 3)
- WIPF2 (WAS/WASL interacting protein family member 2)
- ZC2HC1C (zinc finger C2HC-type containing 1C)
